# CPC008 HCC515 6H-BRD-K10846167-10.0

Organism: Homo sapiens
Source: Enrichr library LINCS L1000 Chem Pert
Set type: genes differentially expressed after treatment with a drug or compound
Resource: https://clue.io/

Up-regulated or higher (118):
- ABCE1 (ATP binding cassette subfamily E member 1)
- ADA (adenosine deaminase)
- ADAMTS7 (ADAM metallopeptidase with thrombospondin type 1 motif 7)
- ADRA1A (adrenoceptor alpha 1A)
- ADRB3 (adrenoceptor beta 3)
- AGRN (agrin)
- AK2 (adenylate kinase 2)
- ALDOA (aldolase, fructose-bisphosphate A)
- ALG8 (ALG8 alpha-1,3-glucosyltransferase)
- ALOX5AP (arachidonate 5-lipoxygenase activating protein)
- AMZ2 (archaelysin family metallopeptidase 2)
- AOX1 (aldehyde oxidase 1)
- APOE (apolipoprotein E)
- ASAP2 (ArfGAP with SH3 domain, ankyrin repeat and PH domain 2)
- ASB4 (ankyrin repeat and SOCS box containing 4)
- ATXN2L (ataxin 2 like)
- BDH2 (3-hydroxybutyrate dehydrogenase 2)
- BMP3 (bone morphogenetic protein 3)
- C11orf71 (chromosome 11 open reading frame 71)
- CALU (calumenin)
- CAPG (capping actin protein, gelsolin like)
- CAPZA2 (capping actin protein of muscle Z-line subunit alpha 2)
- CARTPT (CART prepropeptide)
- CBLB (Cbl proto-oncogene B)
- CBLL1 (Cbl proto-oncogene like 1)
- CCDC59 (coiled-coil domain containing 59)
- CCL19 (C-C motif chemokine ligand 19)
- CD163 (CD163 molecule)
- CD44 (CD44 molecule (IN blood group))
- CDC14B (cell division cycle 14B)
- CDKN2D (cyclin dependent kinase inhibitor 2D)
- CEP104 (centrosomal protein 104)
- CEP76 (centrosomal protein 76)
- CIB2 (calcium and integrin binding family member 2)
- CLEC1B (C-type lectin domain family 1 member B)
- CPD (carboxypeptidase D)
- CROCCP3 (CROCC pseudogene 3)
- CYP1A2 (cytochrome P450 family 1 subfamily A member 2)
- DICER1 (dicer 1, ribonuclease III)
- DPT (dermatopontin)
- DRD1 (dopamine receptor D1)
- DTNA (dystrobrevin alpha)
- EI24 (EI24 autophagy associated transmembrane protein)
- EID1 (EP300 interacting inhibitor of differentiation 1)
- ELOC (elongin C)
- ENDOU (endonuclease, poly(U) specific)
- ERG (ETS transcription factor ERG)
- FKBP1A (FKBP prolyl isomerase 1A)
- GJB5 (gap junction protein beta 5)
- GORASP2 (golgi reassembly stacking protein 2)
- GPR85 (G protein-coupled receptor 85)
- GTF2E2 (general transcription factor IIE subunit 2)
- HAVCR1 (hepatitis A virus cellular receptor 1)
- HEBP1 (heme binding protein 1)
- HLTF (helicase like transcription factor)
- HTR5A (5-hydroxytryptamine receptor 5A)
- IDUA (alpha-L-iduronidase)
- IER3IP1 (immediate early response 3 interacting protein 1)
- IFI44L (interferon induced protein 44 like)
- IFT122 (intraflagellar transport 122)
- IFT81 (intraflagellar transport 81)
- IGF2R (insulin like growth factor 2 receptor)
- IGFALS (insulin like growth factor binding protein acid labile subunit)
- IGHM (immunoglobulin heavy constant mu)
- IL16 (interleukin 16)
- IL6ST (interleukin 6 cytokine family signal transducer)
- INF2 (inverted formin 2)
- ING1 (inhibitor of growth family member 1)
- INVS (inversin)
- ITGA10 (integrin subunit alpha 10)
- ITGA2B (integrin subunit alpha 2b)
- ITPK1 (inositol-tetrakisphosphate 1-kinase)
- ITSN1 (intersectin 1)
- KAZALD1 (Kazal type serine peptidase inhibitor domain 1)
- KAZN (kazrin, periplakin interacting protein)
- KDM4C (lysine demethylase 4C)
- LDB3 (LIM domain binding 3)
- MAGI1 (membrane associated guanylate kinase, WW and PDZ domain containing 1)
- MLN (motilin)
- MYO1F (myosin IF)
- NFKBIB (NFKB inhibitor beta)
- NOS2 (nitric oxide synthase 2)
- NPAT (nuclear protein, coactivator of histone transcription)
- NR0B2 (nuclear receptor subfamily 0 group B member 2)
- NR4A3 (nuclear receptor subfamily 4 group A member 3)
- NRF1 (nuclear respiratory factor 1)
- NT5C (5', 3'-nucleotidase, cytosolic)
- NUDT2 (nudix hydrolase 2)
- OLFML2B (olfactomedin like 2B)
- PAX4 (paired box 4)
- PDE4DIP (phosphodiesterase 4D interacting protein)
- PHC1 (polyhomeotic homolog 1)
- PHKB (phosphorylase kinase regulatory subunit beta)
- PKLR (pyruvate kinase L/R)
- PNP (purine nucleoside phosphorylase)
- PPP1R7 (protein phosphatase 1 regulatory subunit 7)
- PRCP (prolylcarboxypeptidase)
- PRL (prolactin)
- PROM1 (prominin 1)
- PSG3 (pregnancy specific beta-1-glycoprotein 3)
- PTPRF (protein tyrosine phosphatase receptor type F)
- QKI (QKI, KH domain containing RNA binding)
- RIPOR1 (RHO family interacting cell polarization regulator 1)
- RNF34 (ring finger protein 34)
- RPA1 (replication protein A1)
- RREB1 (ras responsive element binding protein 1)
- SEC22B (SEC22 homolog B, vesicle trafficking protein)
- SHTN1 (shootin 1)
- SLC25A4 (solute carrier family 25 member 4)
- TANK (TRAF family member associated NFKB activator)
- TAPBPL (TAP binding protein like)
- TGFB2 (transforming growth factor beta 2)
- TIMM44 (translocase of inner mitochondrial membrane 44)
- TRPM3 (transient receptor potential cation channel subfamily M member 3)
- UTP14A (UTP14A small subunit processome component)
- WNT7A (Wnt family member 7A)
- WSB2 (WD repeat and SOCS box containing 2)
- ZNF443 (zinc finger protein 443)

Down-regulated or lower (188):
DEPDC5, EDNRB, ARHGAP35, ZWILCH, ERAP1, DPYSL3, EGFR, PLSCR3, COL19A1, ASMT, ATXN7L1, SLC35A1, ENTREP3, DAXX, ACOT9, VAPB, B3GALNT1, CROT, ADAM22, EIF2B1, AURKA, BSPRY, HOXD10, AUP1, ZSWIM1,
MAP2K5, LIPA, COL8A1, DAP, CYP3A43, SPR, BHLHE40, GJB1, ZNHIT2, CFLAR, MNAT1, STK25, CA4, HCFC2, HIF1AN, SYP, GNA12, AGRP, DNAL4, CASP6, SH3BP5, ARTN, BBS9, CBR3, CHTOP,
KIF14, CALCA, ARSB, AHSP, RPIA, TMCO1, JMJD6, CRHR1, HROB, CROCC, ADH7, CDH1, ESR1, ABCF1, CYLD, ANXA5, ARHGAP44, FGA, FCMR, BTG3, ARMCX6, PSIP1, ZSCAN5A, AKAP13, ABLIM1,
AKR7A2, FKBP4, GRAMD1C, METRN, ZNF783, EED, GHITM, CASP3, PHGDH, BNIP3L, HSD17B11, AMACR, GABRB2, ESRRA, GLUL, ADCK2, FAM13A, DMAC2L, H4C5, CALU, FPR3, CCKBR, HDGFL3, CPD, AKT3,
GLRX, CKB, FLNB, CNIH1, ATP8B4, ABCD2, AIPL1, CSTF1, RASA1, CCND3, C3, CLEC16A, DYNLL1, PSME2, HBS1L, AADAC, ABCA1, CLDN9, HDAC6, HAND2, CREBBP, ARG2, LPGAT1, TIMP2, NNT,
CDC37, FGFR2, CORO1A, CWH43, CLDN11, FBXO9, GNAL, ACTB, PPIC, GJC2, IARS2, CEP135, ERG, RAC2, ANKRD10, AMDHD2, SKIC2, CSNK2A1, RAB3GAP1, SNHG20, DMAC2, ANGPTL2, CCT6A, CBFB, DEGS1,
FKBP8, DNAJA3, TOMM70, HLA-C, CCT8, PCM1, FMNL1, ITFG2, FUT7, C11orf24, FLAD1, GOSR2, CD6, GNAS, EVL, PAN2, HTATSF1, CRIM1, ELAC1, OXA1L, CCN2, KHDC4, CAMK1G, COL9A2, DHRS2,
GNG11, AUH, CTRL, HEG1, ARMC9, KLHL21, AOAH, CNTNAP2, STAT5B, ACTN2, CALML4, FDFT1, ZNF586
